LJP009 PC3 24H-SYK-inhibitor-0.12
Homo sapiens, Enrichr library LINCS L1000 Chem Pert

Set type: genes differentially expressed after treatment with a drug or compound
Resource: https://clue.io/

Up-regulated or higher (27):
- ACAA1 (acetyl-CoA acyltransferase 1)
- AHNAK2 (AHNAK nucleoprotein 2)
- BPHL (biphenyl hydrolase like)
- CAST (calpastatin)
- CDC42 (cell division cycle 42)
- COL9A3 (collagen type IX alpha 3 chain)
- DNAJC12 (DnaJ heat shock protein family (Hsp40) member C12)
- EIF5A (eukaryotic translation initiation factor 5A)
- FGF13 (fibroblast growth factor 13)
- GPM6B (glycoprotein M6B)
- KRT7 (keratin 7)
- MAP7 (microtubule associated protein 7)
- MAPT (microtubule associated protein tau)
- NEBL (nebulette)
- NEFL (neurofilament light chain)
- NFIB (nuclear factor I B)
- NPIPB3 (nuclear pore complex interacting protein family member B3)
- POLG2 (DNA polymerase gamma 2, accessory subunit)
- PSPH (phosphoserine phosphatase)
- RPS4Y1 (ribosomal protein S4 Y-linked 1)
- SERPINB1 (serpin family B member 1)
- SLC1A4 (solute carrier family 1 member 4)
- SLC2A4RG (SLC2A4 regulator)
- SRPX (sushi repeat containing protein X-linked)
- SRSF11 (serine and arginine rich splicing factor 11)
- TBX3 (T-box transcription factor 3)
- ZNF451 (zinc finger protein 451)

Down-regulated or lower (30):
- ABHD2 (abhydrolase domain containing 2, acylglycerol lipase)
- ALDH1A1 (aldehyde dehydrogenase 1 family member A1)
- CA12 (carbonic anhydrase 12)
- CCL4 (C-C motif chemokine ligand 4)
- CCN2 (cellular communication network factor 2)
- CHI3L1 (chitinase 3 like 1)
- EPAS1 (endothelial PAS domain protein 1)
- EPS8 (EGFR pathway substrate 8, signaling adaptor)
- F13A1 (coagulation factor XIII A chain)
- H1-2 (H1.2 linker histone, cluster member)
- HACD3 (3-hydroxyacyl-CoA dehydratase 3)
- MEIS2 (Meis homeobox 2)
- MTSS1 (MTSS I-BAR domain containing 1)
- NBEA (neurobeachin)
- NRIP1 (nuclear receptor interacting protein 1)
- NT5E (5'-nucleotidase ecto)
- OLFM4 (olfactomedin 4)
- PDGFC (platelet derived growth factor C)
- PENK (proenkephalin)
- S100A9 (S100 calcium binding protein A9)
- SLC24A3 (solute carrier family 24 member 3)
- SLC30A1 (solute carrier family 30 member 1)
- SLC39A6 (solute carrier family 39 member 6)
- SLIT2 (slit guidance ligand 2)
- TFF3 (trefoil factor 3)
- TIMP3 (TIMP metallopeptidase inhibitor 3)
- TNFSF10 (TNF superfamily member 10)
- TRD (T cell receptor delta locus)
- VDAC1 (voltage dependent anion channel 1)
- ZFPM2 (zinc finger protein, FOG family member 2)
